Organism: Homo sapiens
Source: Harmonizome dataset Carcinogenome Chemical Perturbation Carcinogenicity Signatures
Set type: small molecule perturbation
Association: gene-small molecule perturbation associations by differential expression of gene following small molecule perturbation
Measurement: gene expression by L1000 assay

Increased expression (9):
- KCTD5 (potassium channel tetramerization domain containing 5)
- SLC1A4 (solute carrier family 1 member 4)
- CXCR4 (C-X-C motif chemokine receptor 4)
- DUSP11 (dual specificity phosphatase 11)
- PDLIM1 (PDZ and LIM domain 1)
- PRKCQ (protein kinase C theta)
- WDR7 (WD repeat domain 7)
- VAV3 (vav guanine nucleotide exchange factor 3)
- DDX10 (DEAD-box helicase 10)

Decreased expression (12):
- BASP1 (brain abundant membrane attached signal protein 1)
- SLC25A46 (solute carrier family 25 member 46)
- GDF15 (growth differentiation factor 15)
- COG2 (component of oligomeric golgi complex 2)
- DNAJA3 (DnaJ heat shock protein family (Hsp40) member A3)
- ADI1 (acireductone dioxygenase 1)
- YME1L1 (YME1 like 1 ATPase)
- DIPK1A (divergent protein kinase domain 1A)
- CD58 (CD58 molecule)
- PAM16 (presequence translocase associated motor 16)
- CDKN1B (cyclin dependent kinase inhibitor 1B)
- XPO7 (exportin 7)

Set: CRCGN016_MCF10A.WT.HP_24H:G04
alpha-methyldopa sesquihydrate 100.97 um perturbation at 24 h in MCF10A.WT.HP (Carcinogenome)
